# OPN3 knockdown 96h A375

Organism: Homo sapiens
Source: Enrichr library L1000 Kinase and GPCR Perturbations
Set type: genes differentially expressed after knockdown, knockout, mutation or overexpression of the named gene
Resource: https://clue.io/

Up-regulated or higher (300):
AAGAB, ACR, ACTN3, ACTR5, ADCY9, ADGRE2, ADGRG6, AKT2, ANAPC2, ANKMY1, AP3B1, AP5Z1, APEX1, APEX2, APOBEC1, ARHGDIA, ARHGEF15, ARHGEF38, ASIP, ATP4A, AVP, AXIN1, B9D2, BAG1, BCORL1,
BET1, BICD2, BMP3, BTBD8, BYSL, C19orf73, C22orf31, CACNA1E, CAMK1D, CARD10, CBY1, CCDC106, CCDC170, CCDC59, CCT8L2, CDADC1, CDH4, CDON, CEP68, CHRNA1, CHRNA6, CLCN6, CLTCL1, CRY2, CUL2,
CUL7, CYP2B6, CYP3A43, DCAF4, DCAKD, DDB1, DDX43, DGCR5, DHODH, DHRS12, DIS3, DLG4, DNAJC15, DNAJC4, DOCK9, DRC3, DRD4, DRICH1, DROSHA, DSTYK, DYNC2I1, EBLN2, ECE1, EEF1AKMT2, EFNA4,
EIF1AX, EIF3A, ENTPD2, EPB41L5, ETAA1, ETV3, EXOG, F7, FAM120C, FAM124B, FAM182A, FBXL12, FGF22, FN3K, FRMPD1, FZR1, GABRA4, GDF11, GDI2, GFM1, GIT2, GON4L, GPATCH1, GPR135, GPT,
GRIA1, GRM1, GRPEL1, GTF3C5, HDC, HNF1A, HPS6, HSPA12A, HUWE1, HYDIN, IDH3B, IL21, IQCH, IQSEC3, IRF3, IVD, JHY, KANK1, KCNA1, KCNA10, KCNA4, KCNJ14, KCNQ3, KIAA1654, KIF22,
KIF25, KLHL12, KLHL18, KLHL35, KMT2D, KRT33A, LATS1, LCOR, LHCGR, LILRA5, LIMK2, LMTK2, LOC100130331, LOC100131825, LOXL3, LPAL2, LRIG2, LRP1B, LZTS1, MAGI2, MAP1A, MAPK1, MAPK4, MAPK7, MAPK8IP3,
MASP2, MCL1, MCM3AP, METTL8, MGC2752, MID1, MIP, MKLN1, MLST8, MPZL2, MR1, MRC2, MRM3, MRNIP, MRPL46, MRPS2, MST1L, MTF1, MTG1, MUC7, MYC, MYH14, MYO1B, NBR2, NCOR1,
NDRG1, NDUFS7, NEU2, NFE2, NFYA, NOP16, NPRL3, NRXN3, OCLM, OGFR, OPN1SW, OPRL1, OR2H2, OR2S2, OR7E24, ORC4, PA2G4, PARD3, PDHX, PDLIM1, PGLYRP4, PGPEP1, PGS1, PIGL, PIWIL2,
PKLR, PLSCR2, POFUT2, POU3F3, POU3F4, PPARA, PPARG, PPIP5K1, PPP4R4, PREB, PROSER1, PSG11, PSTPIP1, PTMS, RAPGEF1, RBPMS, RCVRN, RGS12, RHOH, RHOQ, RORC, RPL23AP53, RPS14, RREB1, RRH,
RUSC2, S1PR2, SARDH, SARS2, SCAP, SCN8A, SEC14L3, SERPINA1, SHH, SLC26A1, SLC9A2, SNRPA1, SOHLH2, SPAG11A, SPEF1, STX12, STX7, SUPT5H, SYNM, TAP2, TAS2R16, TBC1D9B, TBKBP1, TBL3, TBX4,
TCEAL4, TCP11, TCTN3, TFDP3, THAP3, TMCO6, TMEM184B, TMOD2, TNFRSF8, TNNI3K, TOB2, TOPORS, TPSAB1, TRAF6, TRBC2, TREML2, TRPC7, TTC21B, TTLL1, TTLL4, TTLL5, TUBGCP2, TUT7, ULK2, ULK4,
UTF1, UTP3, VAV2, VPS33B, VPS50, WDR12, WFDC8, WRAP73, XCR1, ZC3H14, ZDHHC17, ZEB1, ZFTRAF1, ZKSCAN5, ZMYM4, ZNF202, ZNF217, ZNF287, ZNF480, ZNF573, ZNF696, ZNF79, ZNF839, ZNRF4, ZSWIM1

Down-regulated or lower (300):
C2CD2L, ANK1, PTCH1, CDKN3, DAZAP2, KCNJ9, BLK, TAF15, PDE1B, CEBPB, SSH3, HNF1B, S100A13, NQO1, CCDC85B, NHLH1, GMIP, ZZEF1, JRKL, PPP1R17, GRK6, OR1D2, COG2, B4GALT2, REEP5,
SMG7, CRTAP, NEK2, HTR3B, RNF39, LRP10, RAB4B, ACAT2, LYN, EMC9, RPL32, GPR3, ALDH1A1, CLPB, PRR14L, VPS45, CCDC28B, MAPK1IP1L, LRRFIP2, LIPA, HHIPL2, TUBA1A, MTCL2, TPGS2, KMO,
MGST2, GTSE1, THRA, GGTLC2, TIMP4, MTERF1, EHMT2, GLP2R, NOX5, MEPE, SCN1B, CDC45, SZT2, KIF15, DET1, TNK1, GNA11, LOC100128640, WAS, KLRK1, MED31, NAA38, DISC1, RPL41, USP24,
SUGP1, CALCB, PRKY, RDH8, KIT, RAB8A, SCNN1G, CLCC1, KCNC1, UPF3A, KBTBD11, ADAM7, LFNG, HMGB1, CYREN, VPS54, SUZ12, MRPL49, PRKN, ZNF208, ACADVL, SNRPD3, SLC35F6, KPTN, FYCO1,
NKTR, AKAP6, TIMELESS, TGFB1, ACRV1, PLEKHA4, CENPA, TCAF1, MINDY1, BTD, DPH5, YWHAZ, TM9SF3, TEDAR, FOXN3-AS2, KIR2DS2, TMED9, STUB1, GUSBP3, HTR7P1, RUNX2, ADCY6, OR12D2, EMD, KLHL7,
ASPM, CRISPLD2, BICRAL, MUS81, GTF2A1, CTDSPL, BLTP3B, FAM168A, KYAT3, STX11, GNAS, RIMS3, WAPL, CHCHD2, CREBZF, GPR153, ESRP2, APPBP2, GATAD1, TBC1D5, TUBA8, RPS6KB1, PTGES2, ATRAID, SMPD1,
QPCTL, VAMP2, MINK1, HERC3, UBASH3A, PRG3, DUS4L, RSRC1, GIPC1, MAN2B1, RFC2, ZNF589, FIS1, ELOVL1, FRS2, ROM1, NOL6, TNFSF9, SRPRA, RPS15A, SDF4, GLI1, LOC100129648, DENND3, PITPNA,
PADI3, COL11A2, ARAP1, DNA2, NKX6-1, ANKRA2, GSTM2, DNAJB12, CLASP1, HNRNPR, BMP8B, NCAPD3, CENPB, ELP6, KLRD1, ALOX12P2, TIMCC, NR2F1, SH3TC2, MYO9B, SPTBN4, BCL7B, SSUH2, KLK13, TTLL3,
SEZ6L, AGTR1, CFAP70, NAA35, KEL, BMPR1B, CLEC1A, KIR2DS3, SLC14A2, CYLC1, MBD2, AKAP5, ARL8B, SLC35B1, PAX1, PTMA, OSBPL10, HLA-E, COG4, OGG1, PKD1P1, POLR2K, CENPF, CENPN, AHNAK,
GRPR, PGRMC1, GTF2H5, ESPL1, CD180, CD5L, GOLGA2P5, TOM1, IL4R, CBLN1, OARD1, CHD7, ARL2BP, NGFR, CYP3A4, TVP23B, COA3, NEIL3, LHX3, CLIC1, DNM2, SHBG, DSCC1, RPS18, MADCAM1,
TMEM50A, KIF21B, AAAS, ERVMER34-1, ZSCAN32, GPS2, GNAI2, ZNF226, KLF12, SCUBE3, RAP2B, AHR, RNASEH2B, SCCPDH, PPP5C, OR1F2P, EMC3, UFSP2, CDK13, TFE3, NFX1, ITGA7, ASTN1, ITGB5, DNM1,
COL14A1, FAM149B1, PNPLA2, KSR1, CHMP1A, LYSET, SREBF2, HEATR6, LOC730101, BCOR, CMPK1, TMEM214, TOP3A, LEF1, TSR2, MRPL57, ASF1B, PHB2, ZNF646, KIR2DL2, STYXL1, VAMP4, MYOD1, SIGLEC5, INO80B
